# CPC014 VCAP 6H-a3145-10.0

Organism: Homo sapiens
Source: Enrichr library LINCS L1000 Chem Pert
Set type: genes differentially expressed after treatment with a drug or compound
Resource: https://clue.io/

Up-regulated or higher (1):
- SMNDC1 (survival motor neuron domain containing 1)

Down-regulated or lower (3):
LYRM1, APEH, CMPK1
